Organism: Homo sapiens
Source: Harmonizome dataset NIBR DRUG-seq U2OS MoA Box Gene Expression Profiles
Set type: drug perturbation
Association: gene-drug perturbation associations by differential expression of gene following drug perturbation
Measurement: gene expression by RNA-seq

Increased expression (3):
- TIMM8B (translocase of inner mitochondrial membrane 8 homolog B)
- MYL6 (myosin light chain 6)
- VIM (vimentin)

Decreased expression (3):
SIN3A, SLC2A8, XBP1

Gene set: AD-92-QZ55_0.01uM
Dose=0.01uM, Tmc-353121 (Novartis, 11249932)
Link: https://pubchem.ncbi.nlm.nih.gov/compound/11249932
